# BRD-K95655893_VEGF Receptor 3 Kinase Inhibitor, MAZ51_PC3_24.0_h_10.0_um

Organism: Homo sapiens
Source: Harmonizome dataset LINCS L1000 CMAP Signatures of Differentially Expressed Genes for Small Molecules
Set type: small molecule perturbation
Association: gene-small molecule associations by differential expression of gene following small molecule perturbation
Measurement: gene expression by L1000 assay

Increased expression (47):
- CXCL5 (C-X-C motif chemokine ligand 5)
- H2BC21 (H2B clustered histone 21)
- MYC (MYC proto-oncogene, bHLH transcription factor)
- H2BC12L (H2B clustered histone 12 like)
- BMP2 (bone morphogenetic protein 2)
- JAG1 (jagged canonical Notch ligand 1)
- RCAN1 (regulator of calcineurin 1)
- LEFTY1 (left-right determination factor 1)
- EPB41L3 (erythrocyte membrane protein band 4.1 like 3)
- TOX3 (TOX high mobility group box family member 3)
- IL1B (interleukin 1 beta)
- ABCG1 (ATP binding cassette subfamily G member 1)
- SLC39A8 (solute carrier family 39 member 8)
- DDIT4 (DNA damage inducible transcript 4)
- SDC2 (syndecan 2)
- H2BC5 (H2B clustered histone 5)
- H2BC7 (H2B clustered histone 7)
- PRKCB (protein kinase C beta)
- TIGAR (TP53 induced glycolysis regulatory phosphatase)
- PTGS2 (prostaglandin-endoperoxide synthase 2)
- H2BC9 (H2B clustered histone 9)
- MAFB (MAF bZIP transcription factor B)
- H1-2 (H1.2 linker histone, cluster member)
- CXCL1 (C-X-C motif chemokine ligand 1)
- CSGALNACT2 (chondroitin sulfate N-acetylgalactosaminyltransferase 2)
- IL1A (interleukin 1 alpha)
- H2BC12 (H2B clustered histone 12)
- H3C10 (H3 clustered histone 10)
- THBD (thrombomodulin)
- HBEGF (heparin binding EGF like growth factor)
- CXCL8 (C-X-C motif chemokine ligand 8)
- TSPYL5 (TSPY like 5)
- H2AC6 (H2A clustered histone 6)
- H2BC8 (H2B clustered histone 8)
- RASA4 (RAS p21 protein activator 4)
- 1060P11.3
- OXSR1 (oxidative stress responsive kinase 1)
- CXCL2 (C-X-C motif chemokine ligand 2)
- CPB1 (carboxypeptidase B1)
- KIF14 (kinesin family member 14)
- CXCL3 (C-X-C motif chemokine ligand 3)
- GPR183 (G protein-coupled receptor 183)
- TIPARP (TCDD inducible poly(ADP-ribose) polymerase)
- H2BC4 (H2B clustered histone 4)
- SLC7A11 (solute carrier family 7 member 11)
- H2BC6 (H2B clustered histone 6)
- TOB1 (transducer of ERBB2, 1)

Decreased expression (22):
- AKR1B10 (aldo-keto reductase family 1 member B10)
- AKR1C3 (aldo-keto reductase family 1 member C3)
- ATP1B1 (ATPase Na+/K+ transporting subunit beta 1)
- CDK1 (cyclin dependent kinase 1)
- DEPP1 (DEPP autophagy regulator 1)
- DKK1 (dickkopf Wnt signaling pathway inhibitor 1)
- GNAS (GNAS complex locus)
- H4C3 (H4 clustered histone 3)
- IFI6 (interferon alpha inducible protein 6)
- IGF2BP2 (insulin like growth factor 2 mRNA binding protein 2)
- ME1 (malic enzyme 1)
- NIBAN1 (niban apoptosis regulator 1)
- PCLAF (PCNA clamp associated factor)
- PEG10 (paternally expressed 10)
- PON3 (paraoxonase 3)
- SMAD1 (SMAD family member 1)
- SPRY1 (sprouty RTK signaling antagonist 1)
- TOP2A (DNA topoisomerase II alpha)
- TRIB1 (tribbles pseudokinase 1)
- UBE2C (ubiquitin conjugating enzyme E2 C)
- UCHL1 (ubiquitin C-terminal hydrolase L1)
- ZWINT (ZW10 interacting kinetochore protein)
